Gene set: MGS132 Human prim myoblast diff v undiff PMID 15336692
Species: Homo sapiens
Database: Enrichr library SysMyo Muscle Gene Sets
Study: PMID:15336692
Set type: genes differentially expressed in disease samples or models against controls
Resource: http://sys-myo.rhcloud.com/

Down-regulated or lower (62):
- AARS1 (alanyl-tRNA synthetase 1)
- ALDH1A1 (aldehyde dehydrogenase 1 family member A1)
- ALDOC (aldolase, fructose-bisphosphate C)
- ANGPTL4 (angiopoietin like 4)
- AP1S2 (adaptor related protein complex 1 subunit sigma 2)
- ARL6IP1 (ARL6 interacting reticulophagy regulator 1)
- ASNS (asparagine synthetase (glutamine-hydrolyzing))
- BIRC2 (baculoviral IAP repeat containing 2)
- BLVRA (biliverdin reductase A)
- CAMTA1 (calmodulin binding transcription activator 1)
- CARD8 (caspase recruitment domain family member 8)
- CCNB2 (cyclin B2)
- CDC6 (cell division cycle 6)
- CKS2 (CDC28 protein kinase regulatory subunit 2)
- CLIC4 (CLIC family member 4)
- CYCS (cytochrome c, somatic)
- DDX5 (DEAD-box helicase 5)
- DHFR (dihydrofolate reductase)
- EIF3H (eukaryotic translation initiation factor 3 subunit H)
- EIF4A1 (eukaryotic translation initiation factor 4A1)
- EIF4EBP1 (eukaryotic translation initiation factor 4E binding protein 1)
- ENAHRRP1
- EWSR1 (EWS RNA binding protein 1)
- EXOSC9 (exosome component 9)
- FBL (fibrillarin rRNA 2'-O-methyltransferase)
- FUS (FUS DNA/RNA binding protein)
- GALNT1 (polypeptide N-acetylgalactosaminyltransferase 1)
- GNPNAT1 (glucosamine-phosphate N-acetyltransferase 1)
- H2AZ1 (H2A.Z variant histone 1)
- HNRNPH1 (heterogeneous nuclear ribonucleoprotein H1)
- ID4 (inhibitor of DNA binding 4)
- KMO (kynurenine 3-monooxygenase)
- LMO7 (LIM domain 7)
- LTBP1 (latent transforming growth factor beta binding protein 1)
- MCM6 (minichromosome maintenance complex component 6)
- MPRIP (myosin phosphatase Rho interacting protein)
- MSN (moesin)
- MYF5 (myogenic factor 5)
- ODC1 (ornithine decarboxylase 1)
- PAICS (phosphoribosylaminoimidazole carboxylase and phosphoribosylaminoimidazolesuccinocarboxamide synthase)
- PODXL (podocalyxin like)
- PPP1CA (protein phosphatase 1 catalytic subunit alpha)
- PPP1R1A (protein phosphatase 1 regulatory inhibitor subunit 1A)
- PPP2CA (protein phosphatase 2 catalytic subunit alpha)
- PRPS1 (phosphoribosyl pyrophosphate synthetase 1)
- RBM3 (RNA binding motif protein 3)
- REEP5 (receptor accessory protein 5)
- RPSA (ribosomal protein SA)
- SCYL1 (SCY1 like pseudokinase 1)
- SERPINC1 (serpin family C member 1)
- SMYD2 (SET and MYND domain containing 2)
- SNTA1 (syntrophin alpha 1)
- SRSF3 (serine and arginine rich splicing factor 3)
- STMN1 (stathmin 1)
- TAGLN2 (transgelin 2)
- TUBA1B (tubulin alpha 1b)
- TUBB (tubulin beta class I)
- TUBB4B (tubulin beta 4B class IVb)
- VDAC1 (voltage dependent anion channel 1)
- VDAC1P1 (voltage dependent anion channel 1 pseudogene 1)
- XPO1 (exportin 1)
- YARS1 (tyrosyl-tRNA synthetase 1)
